Organism: Homo sapiens
Source: Harmonizome dataset CMAP Signatures of Differentially Expressed Genes for Small Molecules
Set type: small molecule perturbation
Association: gene-small molecule associations by differential expression of gene following small molecule perturbation
Measurement: gene expression by microarray

Increased expression (100):
- ACYP1 (acylphosphatase 1)
- ADAM22 (ADAM metallopeptidase domain 22)
- AHI1 (Abelson helper integration site 1)
- ANKRA2 (ankyrin repeat family A member 2)
- ARAP1 (ArfGAP with RhoGAP domain, ankyrin repeat and PH domain 1)
- ARHGEF6 (Rac/Cdc42 guanine nucleotide exchange factor 6)
- ATP2B4 (ATPase plasma membrane Ca2+ transporting 4)
- ATP5PO (ATP synthase peripheral stalk subunit OSCP)
- ATP6V0A2 (ATPase H+ transporting V0 subunit a2)
- BLZF1 (basic leucine zipper nuclear factor 1)
- C4BPA (complement component 4 binding protein alpha)
- CAVIN1 (caveolae associated protein 1)
- CBFA2T2 (CBFA2/RUNX1 partner transcriptional co-repressor 2)
- CD3D (CD3 delta subunit of T-cell receptor complex)
- CD82 (CD82 molecule)
- CDC42EP1 (CDC42 effector protein 1)
- CDK5R1 (cyclin dependent kinase 5 regulatory subunit 1)
- CEP290 (centrosomal protein 290)
- CLBA1 (clathrin binding box of aftiphilin containing 1)
- CLCN6 (Cl-/H+ antiporter 6)
- CLCN7 (Cl-/H+ antiporter 7)
- CNOT9 (CCR4-NOT transcription complex subunit 9)
- COL5A1 (collagen type V alpha 1 chain)
- CPEB3 (cytoplasmic polyadenylation element binding protein 3)
- CXCR4 (C-X-C motif chemokine receptor 4)
- DCAF8 (DDB1 and CUL4 associated factor 8)
- DNAI2 (dynein axonemal intermediate chain 2)
- DUSP4 (dual specificity phosphatase 4)
- EGR3 (early growth response 3)
- EMP1 (epithelial membrane protein 1)
- EPHX2 (epoxide hydrolase 2)
- FGF23 (fibroblast growth factor 23)
- GLRX3 (glutaredoxin 3)
- GNAO1 (G protein subunit alpha o1)
- GPR153 (G protein-coupled receptor 153)
- GSPT1 (G1 to S phase transition 1)
- GUSBP3 (GUSB pseudogene 3)
- HAB1
- HIRA (histone cell cycle regulator)
- HMGN5 (high mobility group nucleosome binding domain 5)
- HNRNPA3P1 (heterogeneous nuclear ribonucleoprotein A3 pseudogene 1)
- HOXB2 (homeobox B2)
- HOXB3 (homeobox B3)
- HOXB7 (homeobox B7)
- IL33R (interleukin 33 receptor)
- ING2 (inhibitor of growth family member 2)
- ING4 (inhibitor of growth family member 4)
- KATNB1 (katanin regulatory subunit B1)
- KCNK5 (potassium two pore domain channel subfamily K member 5)
- KCTD17 (potassium channel tetramerization domain containing 17)
- KPNA5 (karyopherin subunit alpha 5)
- LAT2 (linker for activation of T cells family member 2)
- LDLRAD4 (low density lipoprotein receptor class A domain containing 4)
- LMTK2 (lemur tail kinase 2)
- MAFF (MAF bZIP transcription factor F)
- MAP2K5 (mitogen-activated protein kinase kinase 5)
- MGC12488
- MIA3 (MIA SH3 domain ER export factor 3)
- MINK1 (misshapen like kinase 1)
- MTRF1L (mitochondrial translation release factor 1 like)
- MXD3 (MAX dimerization protein 3)
- NFKBIL1 (NFKB inhibitor like 1)
- NME5 (NME/NM23 family member 5)
- NR4A1 (nuclear receptor subfamily 4 group A member 1)
- NUPR1 (nuclear protein 1, transcriptional regulator)
- OGFOD2 (2-oxoglutarate and iron dependent oxygenase domain containing 2)
- PAWR (pro-apoptotic WT1 regulator)
- PCNX1 (pecanex 1)
- PIDD1 (p53-induced death domain protein 1)
- PIP5K1A (phosphatidylinositol-4-phosphate 5-kinase type 1 alpha)
- PLA2G1B (phospholipase A2 group IB)
- PLEKHF1 (pleckstrin homology and FYVE domain containing 1)
- POU2F2 (POU class 2 homeobox 2)
- PTGDS (prostaglandin D2 synthase)
- PTK6 (protein tyrosine kinase 6)
- PTPRO (protein tyrosine phosphatase receptor type O)
- RAB6A (RAB6A, member RAS oncogene family)
- RAD23B (RAD23 nucleotide excision repair protein B)
- RAD51 (RAD51 recombinase)
- RGL1 (ral guanine nucleotide dissociation stimulator like 1)
- RPL35A (ribosomal protein L35a)
- SCAPER (S-phase cyclin A associated protein in the ER)
- SLC66A1 (solute carrier family 66 member 1)
- SOCS6 (suppressor of cytokine signaling 6)
- SPON2 (spondin 2)
- SSPN (sarcospan)
- STON1 (stonin 1)
- SYN2 (synapsin II)
- TADA2A (transcriptional adaptor 2A)
- TBX3 (T-box transcription factor 3)
- TEP1 (telomerase associated protein 1)
- THNSL1 (threonine synthase like 1)
- THOC5 (THO complex subunit 5)
- TMEFF1 (transmembrane protein with EGF like and two follistatin like domains 1)
- TNFAIP1 (TNF alpha induced protein 1)
- UNC13A (unc-13 homolog A)
- VAV2 (vav guanine nucleotide exchange factor 2)
- VWA5A (von Willebrand factor A domain containing 5A)
- ZNF230 (zinc finger protein 230)
- ZNF862 (zinc finger protein 862)

Decreased expression (98):
- ACOT8 (acyl-CoA thioesterase 8)
- ACTG2 (actin gamma 2, smooth muscle)
- ACTL8 (actin like 8)
- ANKZF1 (ankyrin repeat and zinc finger peptidyl tRNA hydrolase 1)
- B3GALT4 (beta-1,3-galactosyltransferase 4)
- BAHD1 (bromo adjacent homology domain containing 1)
- BIRC3 (baculoviral IAP repeat containing 3)
- C5AR2 (complement C5a receptor 2)
- CA5BP1 (carbonic anhydrase 5B pseudogene 1)
- CGA (glycoprotein hormones, alpha polypeptide)
- CHMP7 (charged multivesicular body protein 7)
- CHST12 (carbohydrate sulfotransferase 12)
- CLCF1 (cardiotrophin like cytokine factor 1)
- CNGB3 (cyclic nucleotide gated channel subunit beta 3)
- CYB5R1 (cytochrome b5 reductase 1)
- CYP17A1 (cytochrome P450 family 17 subfamily A member 1)
- DNAJC24 (DnaJ heat shock protein family (Hsp40) member C24)
- DNMT3A (DNA methyltransferase 3 alpha)
- DVL1 (dishevelled segment polarity protein 1)
- DYRK3 (dual specificity tyrosine phosphorylation regulated kinase 3)
- FAAH (fatty acid amide hydrolase)
- FHIP2B (FHF complex subunit HOOK interacting protein 2B)
- FILIP1L (filamin A interacting protein 1 like)
- FRMD1 (FERM domain containing 1)
- GABRA2 (gamma-aminobutyric acid type A receptor subunit alpha2)
- GABRB2 (gamma-aminobutyric acid type A receptor subunit beta2)
- GATA4 (GATA binding protein 4)
- GNG4 (G protein subunit gamma 4)
- GTF2I (general transcription factor IIi)
- GUCY1B2 (guanylate cyclase 1 soluble subunit beta 2 (pseudogene))
- HAMP (hepcidin antimicrobial peptide)
- HOXA4 (homeobox A4)
- HOXC10 (homeobox C10)
- HOXC5 (homeobox C5)
- HS3ST3A1 (heparan sulfate-glucosamine 3-sulfotransferase 3A1)
- IFI27 (interferon alpha inducible protein 27)
- IFI6 (interferon alpha inducible protein 6)
- IRF2BP1 (interferon regulatory factor 2 binding protein 1)
- ISG15 (ISG15 ubiquitin like modifier)
- KDM5C (lysine demethylase 5C)
- KLRG1 (killer cell lectin like receptor G1)
- KREMEN2 (kringle containing transmembrane protein 2)
- LHPP (phospholysine phosphohistidine inorganic pyrophosphate phosphatase)
- MACO1 (macoilin 1)
- MAGEH1 (MAGE family member H1)
- MATK (megakaryocyte-associated tyrosine kinase)
- MCC (MCC regulator of Wnt signaling pathway)
- MFAP2 (microfibril associated protein 2)
- MMP15 (matrix metallopeptidase 15)
- MPP3 (MAGUK p55 scaffold protein 3)
- MSI1 (musashi RNA binding protein 1)
- MTA2 (metastasis associated 1 family member 2)
- PCDHB3 (protocadherin beta 3)
- PDE6B (phosphodiesterase 6B)
- PEX26 (peroxisomal biogenesis factor 26)
- PIGQ (phosphatidylinositol glycan anchor biosynthesis class Q)
- PLCD1 (phospholipase C delta 1)
- PLD2 (phospholipase D2)
- PODXL2 (podocalyxin like 2)
- POLL (DNA polymerase lambda)
- PPP2R1A (protein phosphatase 2 scaffold subunit Aalpha)
- PREX2 (phosphatidylinositol-3,4,5-trisphosphate dependent Rac exchange factor 2)
- PRICKLE3 (prickle planar cell polarity protein 3)
- RAB30 (RAB30, member RAS oncogene family)
- RAB3A (RAB3A, member RAS oncogene family)
- RAB4B (RAB4B, member RAS oncogene family)
- RAMP1 (receptor activity modifying protein 1)
- RNASEL (ribonuclease L)
- RNF31 (ring finger protein 31)
- RNF39 (ring finger protein 39)
- RNPEPL1 (arginyl aminopeptidase like 1)
- SCGB2A2 (secretoglobin family 2A member 2)
- SETD1A (SET domain containing 1A, histone lysine methyltransferase)
- SIGLEC15 (sialic acid binding Ig like lectin 15)
- SLC26A6 (solute carrier family 26 member 6)
- SLC47A1 (solute carrier family 47 member 1)
- SLC8B1 (solute carrier family 8 member B1)
- SNAPC2 (small nuclear RNA activating complex polypeptide 2)
- SREBF2 (sterol regulatory element binding transcription factor 2)
- SULT1B1 (sulfotransferase family 1B member 1)
- SYT17 (synaptotagmin 17)
- TARP (TCR gamma alternate reading frame protein)
- TBC1D19 (TBC1 domain family member 19)
- TNRC6B (trinucleotide repeat containing adaptor 6B)
- TPCN1 (two pore segment channel 1)
- TRAF2 (TNF receptor associated factor 2)
- TRIM21 (tripartite motif containing 21)
- TRMT2A (tRNA methyltransferase 2A)
- TUBA3C (tubulin alpha 3c)
- ULBP2 (UL16 binding protein 2)
- USB1 (U6 snRNA biogenesis phosphodiesterase 1)
- USP5 (ubiquitin specific peptidase 5)
- ZBTB44 (zinc finger and BTB domain containing 44)
- ZCCHC24 (zinc finger CCHC-type containing 24)
- ZDHHC14 (zDHHC palmitoyltransferase 14)
- ZNF227 (zinc finger protein 227)
- ZNF248 (zinc finger protein 248)
- ZNF329 (zinc finger protein 329)

Gene set: harmaline-4968
